# OAS3

Organism: Homo sapiens
Source: Harmonizome dataset LINCS L1000 CMAP CRISPR Knockout Consensus Signatures
Set type: gene perturbation
Association: gene-gene associations by differential expression of gene A following perturbation of gene B
Measurement: gene expression by L1000 assay

2'-5'-oligoadenylate synthetase 3, 100kDa. This gene encodes an enzyme included in the 2', 5' oligoadenylate synthase family. This enzyme is induced by interferons and catalyzes the 2', 5' oligomers of adenosine in order to bind and activate RNase L. This enzyme family plays a significant role in the inhibition of cellular protein synthesis and viral infection resistance. [provided by RefSeq, Jul 2008] (NCBI Entrez Gene Database, 4940)

Increased expression (250):
SSBP2, WDR7, CDCA4, SELENOP, DPYD, SYNGR3, PTGER3, POLE2, OLFM1, BEX1, PCK1, NID1, PRDX2, COL3A1, HMGB2, ENO2, ITM2A, LEPR, NELL2, CDC20, CD99, ANPEP, ESR1, BCHE, CDH1,
PEG3, STEAP1, LIN28A, GINS1, RPA3, HMGB3, RTN1, ITGB3BP, COL1A2, APOA2, LSM2, SERPINF1, IGFBP5, RPS5, COPS4, IQGAP2, COMMD10, NDN, ANG, NRN1, CDH3, MATN2, INSIG1, LDB2, NPY1R,
TAF9B, SEC23A, DLGAP5, RNF138, FGG, CHKB, ARG2, MAP2K6, RCAN2, GNG10, FKBP1B, IMPA2, CPE, C1orf54, RNF130, HAPLN1, ADRA2A, FGFR3, SIRT3, PGAM1, RBBP4, LEF1, ADH1C, NAP1L3, NRGN,
MEN1, CCNA2, GUCY1B1, RHOT1, TMSB15A, ADK, LRRC17, SETMAR, APOB, DNMT3B, KANK2, EAPP, NETO2, CHI3L1, ZNF226, RBM3, MED28, GULP1, RMI1, FECH, TMX4, POLI, KIF20A, HADHA, FGL2,
NDUFS4, SCNN1A, ENPP2, PRIM1, AUH, NEFH, GPC3, ARL3, ARHGAP6, BPHL, SEPHS1, RBBP8, NEK2, NSL1, DMD, TMEM38B, HPF1, IARS2, SCGB2A1, CRYL1, SRP9, SLC37A4, GET1, GRB14, ATP2B4,
CDKN3, CDK1, TSPAN6, VAMP5, ANP32E, RPRD1A, TMT1A, HOPX, FBXO5, UQCRC2, TDP1, APOA1, ALDH1A2, NUDT11, PSIP1, THYN1, SCG5, HMGB1, DMXL1, HAL, COL6A1, CLEC7A, TMEM47, GSTT1, TXNL1,
SLC27A5, FGB, TFPI, DCLK1, SOCS5, NLGN4X, SUCLG2, PIGN, RCN2, HSPA13, RNASEH2A, VRK1, NMU, ESD, ATP5MJ, COL6A2, DTWD1, ITGA4, NTAQ1, TIPRL, DEK, RDH11, CNOT8, SERINC5, GANAB,
PPBP, NHS, L1TD1, SALL1, ARHGAP19, KYAT3, MLF1, ELOVL6, TPGS2, MECOM, WASHC4, IFT52, APIP, XPO7, TMEM255A, GFOD3P, PEX2, NANOG, EPAS1, MOCS2, CSAD, HAUS4, EGLN3, DIRAS3, PDGFD,
TTR, PER3, TMEM126B, METRN, MPPED2, RSL24D1, CDC14B, PDS5B, DCXR, APOC3, CPQ, PBX1, SNX10, RGS5, TMED7, TMEM106B, ITGAE, SRP72, PJA2, PPP3CB, SLC38A4, KIAA0232, CNTNAP2, ISYNA1, HILPDA,
GINS2, BMPR1A, TMEM14B, LIPT1, CPOX, MRTFB, MAGT1, ZBED8, OIP5, SERPINA6, GMFG, HMMR, SNX7, AMD1, VKORC1, ECHDC3, RAB33A, DEGS1, CCNB1IP1, GREB1, ALG5, PRKCB, DCK, RAB20, ATF1

Decreased expression (247):
CXCL8, S100A8, CXCL1, MMP7, CRYAB, KRT7, APOD, GPX2, DKK1, HSPA1A, LCN2, SGK1, TACSTD2, MAP7, SIK1, INHBA, PERP, ABLIM1, CXCL5, H2BC12, TCN1, H2BC5, S100A9, TM4SF1, GPRC5A,
PLK2, CDKN1A, TNFSF10, SLC38A1, FOSB, TRIM29, TNIP1, SLC12A2, RND3, ANXA3, HMOX1, SERPINB5, CEMIP, CXCL2, SPOCK1, KRT17, CEACAM6, PDZK1IP1, S100A11, LIMCH1, GADD45A, MTUS1, NRCAM, IER5, ZDHHC6,
MVP, IKBKE, NNMT, TSPAN8, KRT14, CCN2, WWC1, KRT23, SYNM, AZGP1, TUFT1, DNAJB2, AKR1B1, KANK1, RRAGD, FNDC3B, BIK, BTG1, S100P, OSBPL10, LAMC2, JAG1, IFI27, DNAJC12, SLPI,
NFATC3, MCOLN1, GSTP1, KLK10, HSPH1, GPNMB, JUNB, CXCL3, SAT1, DUSP5, CCL20, HMGCS1, MMP1, CD55, TGM2, ISG20, AQP3, BMP4, CEBPB, ZC3H12A, HSPB8, AKR1C3, TPD52, GGT1, EPHA2,
SFN, DAB2, MET, LGALS3BP, TCIM, EGR1, TNNI2, MGLL, TSPAN1, BCL2A1, TSPO, SOX9, CTSD, IRS2, ITGB4, GDF15, HSPA2, TPSAB1, BTG2, TNFAIP3, TNFAIP2, IL6, MYBPC1, WIF1, PI3,
IL32, HOMER3, DOCK9, KYNU, DRAM1, TPD52L1, TRIM16, H2BC9, CAPN3, QPCT, PMP22, FHL2, RTN2, BAMBI, UBAP2, CSGALNACT1, DLX2, GRN, GPR137B, PRG2, AOC1, KRT81, FABP4, KRT5, PILRB,
DYNC1LI2, CITED2, MX1, LIF, S100A12, MED13, NEDD9, KAZN, MICAL2, KLF4, TARP, SIRPA, TNNC1, CKM, H2BC21, H2AC8, GABRP, DDAH1, CLIC5, RABEP2, CSRP1, MALL, CLCA2, PLXNB2, POLDIP2,
SLC3A2, ABCC1, AKR1B10, PROM1, SERPINE1, RELB, ATF3, MYC, ALOX5, NPAS2, GCNT3, CYBA, AKR1C1, ZFP36, RRAGC, PELI1, TNIK, S100A7, CCND3, CXCL6, ASXL2, ALOX5AP, LYPD3, SPRR2B, SPATA20,
GADD45B, TRIB1, AKR1C2, DUSP4, EPS8L2, H1-2, RUNX1, AREG, TP63, SORBS2, LTF, SYNE1, KLF6, ALDH3B2, DUSP1, TUBA4A, SDC1, BHLHE41, CASP10, USP47, TGFA, PRSS21, CLTB, GGTLC1, LGALS4,
SYNGR2, LRP4, TNNC2, NOTCH2NLA, TNFRSF10B, ACTA1, AMIGO2, PRTN3, AK1, PPP2CB, TPM1, PPP1R13L, BGN, PPP1R3C, SLC2A6, TBX3, FARP1, P3H2, KLK11, PDE4B, SEL1L3, PMAIP1

Link: https://ncbi.nlm.nih.gov/gene/4940
